# GSE151689 0 V 1 PANOBINOSTAT MOUSE

Organism: Mus musculus
Source: Enrichr library RummaGEO DrugPerturbations 2025
Set type: genes differentially expressed after treatment with a drug or compound
Resource: https://rummageo.com/

Down-regulated or lower (1571):
Mphosph10, Snrnp200, Tnpo3, Cct5, Khdrbs1, Cpsf1, Jmjd4, Prkrip1, Eif4b, Eftud2, Rbm28, Rprd2, Hnrnph3, Gdap1, Ddx55, Prmt1, Taf1d, Fam149b, Sgf29, Ddx10, Prpf6, Dis3, Gng2, Snrpn, Brd10,
Faf1, Asf1a, G2e3, Pak3, Mapre1, Rrn3, Sae1, Ss18, Wdr6, Ctcf, Nsd1, Mark3, Dclk1, Wdr36, Nup88, Snx25, Heatr3, Orc5, Hnrnpll, Mettl4, Snapc3, Pank3, Aldh5a1, Thoc3, Map2k4,
Mettl16, Mthfd2l, Tent4b, Ranbp6, Prpf8, Grwd1, Pwp2, Dnajc9, Aarsd1, Socs7, Elac2, Marcksl1, Cand1, Cnbp, Sf3b2, Ddx18, ZNF644, Pbx3, Ubr5, Pdpk1, Zmym1, Mkrn2, Thyn1, Naa30, Exoc5,
Mtdh, Cdc123, Impdh2, Nlk, Cep57, Sdad1, Tmem97, Nhp2, Ahcy, Rbm3, Zfp804a, Klhl42, Fnbp1l, Knop1, Nxf1, Rlf, Tia1, Rheb, Tars2, Surf2, Aatf, Wdr43, Zfp507, Gle1, Rpa3,
Actr6, Ppid, Ccdc30, Cad, Coa7, Cebpz, Lancl2, Phf3, Cct3, Psmg1, Sncaip, YAE1, Nudc, Adnp2, Casd1, Gtpbp1, Slc25a14, Ywhaq, Aasdhppt, Sqle, Sap30bp, Memo1, Armc1, Ctdspl2, Mvd,
Polr1b, Ttc9c, Dek, Jade3, Magee1, Kif2a, Gtf2a2, Taf5, Farsa, Eif2s1, Pes1, Lrrc42, Rsl24d1, Ctr9, Meaf6, Purg, Ccdc34, Tra2b, Micu3, Pithd1, Drg2, Gtf2a1, Fem1b, Ppm1b, Prmt3,
Prpf39, Glrb, Epb41l4a, Qser1, Srsf10, G3bp1, Usp45, Fam133b, Ppp1r9a, Gclc, Pdik1l, Peli2, Msantd3, Fndc4, Larp4, Cbx3, Ssbp1, Bex2, Matr3, Shprh, Smarce1, Gdi1, Nicol1, Ralgds, Acsl3,
Rbm25, Galnt13, Ndufaf4, Ppwd1, Alg13, Trmt11, Cstf2, Atad2b, Ash2l, Mrps2, Lyar, Znhit3, Ttc3, Cmtr2, Rbm45, Vcpkmt, Tubgcp5, Ruvbl1, Anp32e, Nop9, Rpf2, Rbm22, Klhl22, Zfp706, Poc1b,
Zc3hc1, Cct8, Hmgcs1, Dnajb6, Ube3c, Rpp30, Nexmif, Grpel2, Brd3os, Ktn1, Khdrbs3, Slc5a3, Noazfp, Ccdc137, Cdc27, Ofd1, Dcakd, Pafah1b2, Naa40, Pitpnb, Uri1, Dhfr, Ccdc43, Zbtb35, Tnpo2,
Ttbk2, Msto1, Hnrnph1, Akap11, Simc1, Hus1, Slc30a9, Rab39b, Atmin, Rad23b, Cibar1, Usp39, Rars2, Tbc1d25, Abhd10, Ppp2r5d, Dnajc21, Rgs17, Bcl2l13, Slc16a7, Cct2, Anp32a, Prpsap2, Hbs1l, Tcea1,
Kctd5, Nifk, Cip2a, Tigd3, Rnf138, Wdr18, Tcf7l2, Cdk4, Usp16, Taf15, Rpl3, Tmem138, Ppp2r5e, Msl1, Pak1ip1, Srp68, Nanos1, Ptpn4, Dpysl2, Hmgn2, Parp6, Pip4k2b, Ddx6, Gpr22, Slc6a15,
Fam120c, Mrto4, Rfx7, Ppp1r7, Prmt5, Lcor, Taf5l, Ireb2, Msh6, Fsd1l, Tex30, Smc4, Utp4, Dpy30, Lins1, Rbsn, Smu1, Gtf2f2, Tars1, Orc3, Cenpv, Ncbp3, Lpcat1, Ckap5, Ddx50,
Taf2, Adgra3, Arfgef1, Mrps35, Prkcz, Gprasp1, Dhx29, Tbccd1, Dzip3, Ppm1a, ZNF397, Aaas, Phf20, Tardbp, Rfc3, Rbmx2, Cacna2d1, Pdss1, Fbxo11, Nop10, Rbx1, Atic, Neto2, Polb, Armc10,
Msh3, Eny2, Phtf1, Alyref, Tbp, Nap1l1, Nucks1, Apc, Abhd17c, Zfp12, Serbp1, Ftsj3, Gpn1, Zranb1, Ppat, Krr1, Sirt1, Ppp6r3, Rbbp6, Zfp410, Med14, Ndc1, Spout1, Zc3h7b, Nup43,
Zfp146, Zc3h15, Mtrex, Pigx, Rps13, Timm8a1, Elp6, Phax, Tmpo, Rrp15, Ydjc, Aldh18a1, Acot7, Kcnu1, Cct7, Nabp2, Pcsk2, Ilkap, Aars1, Snu13, Ankrd54, Ube2i, Gtf2i, Polr1f, Hmgb3,
Iars1, Gnaq, Nrp2, Cbx5, Fbl, Stard7, Klhdc8b, Fbxo30, Haus2, Fxn, Polr3a, Clasp2, Blzf1, Grsf1, Setx, Pdzd4, Vps26b, Nae1, Fam98b, Ankrd45, Polr1e, Mars1, Nol11, Zbed4, Cpap,
Naa10, Nedd1, Tfam, Pigf, Sarnp, Cars1, Trim44, Wdr75, Ano4, KIAA1549L, Dhx36, Psmg4, Sema3a, ZNF292, Caln1, Msh2, Dido1, Zfp652, Shmt2, Kdm1a, Gmnn, Bpnt2, Nup155, Dach1, Pmvk,
Ncoa5, Isg20l2, Cenpc1, Phactr1, Xrcc6, Hmmr, Emd, Zfp512, MORC2, Nono, Mecp2, Pum3, Cenpw, Nsg1, Nkapd1, Rnf41, Pals2, Nmral1, Atxn10, Hspd1, Atrx, Paxip1, Mettl9, Kdm2a, Rps6kb1,
Gtf3c1, Pgam5, Yeats4, Ube3a, Mphosph6, Hdac2, Wdr5, Gphn, Ipo9, Plcb4, Caprin1, Frrs1l, Idi1, Lrp12, Tug1, Ago1, Ccnt2, Ctu1, Jpt2, Tspan6, Cep152, Atp11c, Eri2, Ssb, Rbm17,
Nalf2, Rps6ka6, Armcx4, Dgkd, Kras, Bex4, Atp5if1, Fam199x, Epb41, Jpt1, Bag4, Pcbd1, Sfmbt1, Htatsf1, Ank, Cdk5r1, Capn10, Ythdf1, Ric8b, Mad2l1, Ppp1r17, Ddx56, Eif2b4, Hnrnpa3, Pdzd8,
Kpnb1, Rpl21, Synrg, Gspt1, Ipo11, Mix23, Hmg20a, Nop58, Chchd1, Mllt10, B4galt3, Tdp2, Snrpb, Pcgf3, Med24, Polr1c, Wdr82, Foxk2, Papolg, Tmem41b, Rbm12, Luc7l, Dhx33, Tram1l1, Pmepa1,
Haus3, Prpf19, Atp8b2, Ssbp2, Camsap1, Erh, Gapvd1, Xpo1, Tcp1, Cnot6, Nup35, Tigd5, Pfdn4, Ttf2, Rbm15b, Trim28, Usp7, Fbxw7, Ints2, Piga, Cnot7, Rad1, Bap1, Rtcb, Mri1,
Phf5a, Bcas2, Usp46, Tnpo1, Ipo5, Vps72, Snap91, Ebna1bp2, Zfp24, Smc3, Pkp4, Dnph1, Dusp16, Cdc5l, Cinp, Mcrs1, Zfp148, Xpo7, Pde1c, Brix1, Cpsf4, Kcnk1, Scai, Hnrnpk, Cse1l,
Emg1, Jakmip2, Irak1bp1, Med30, Rnf168, Map7d2, Hnrnpu, Wdr3, Cul1, Hsp90ab1, Epc2, Gtf2h3, Spast, Ptbp1, Kbtbd8, Mdm4, Fkbp3, Rnmt, Atl2, Orc1, Trmt10b, Asb1, Ppp1r8, Pum2, Vezt,
Eif2b5, Pole3, Fam117b, Setdb1, Mtmr7, Rfwd3, Cldn12, Srsf3, Ecpas, Ro60, Nucleolin, Med31, Rbbp4, Ifrd1, Strbp, Lsm14b, Zfp280d, Nhlrc2, Wnk3, Eif3a, Hecw1, Snrpd3, Lrrc40, Hnrnpm, Pcm1,
Gtf2h1, Btaf1, Parp2, Hnrnpdl, ZNG1A, Poglut1, Bmi1, Lonrf2, Smim10l2a, Mrs2, Hnrnpa2b1, Zcrb1, Edc3, Usp37, Cwc22, Lin7c, Srek1, Fbxl14, Ints6, Pa2g4, Sgtb, Slc1a4, Iws1, Ldlr, Gtpbp4,
Lsm6, Gprasp3, Nop14, Eif1ad, Gtf3c4, Cstf2t, Mllt11, Tspyl4, Cep68, Nup153, Ubqln1, Gpat4, Nalf1, Lrch2, Eif4h, Elp3, Suz12, Tab3, Set, Spns1, Srsf6, Zfp287, Akap8, Sf3a1, Dennd5b,
Ints15, Akirin2, Lrpprc, Reps1, Hnrnpul1, Ttc32, Paip1, Tex9, Cyth2, Rsf1, Prr3, Gars1, Arl6ip6, Usp1, Cetn3, Yars1, Pcyt1b, Abi2, Mat2a, Ptar1, Aspm, Rnf208, Nsmce2, Polr2h, Chd4,
Rc3h2, Dync1li1, Dnajc2, Wdr77, Trim37, Cep104, Hnrnpr, Ncbp1, Rngtt, Wac, Camsap2, Gtf3c2, Ltv1, Raf1, Rpp25, Hsp90aa1, Rrp8, Pbrm1, Thoc1, Ankrd10, Cep290, Med4, Kctd20, Ptbp2, Sun1,
Kctd3, Gemin4, Phf6, Mif, Slc20a1, Yars2, Cd2bp2, Nup160, Pds5a, Metap2, Dhx9, Tagln3, Ywhaz, Pard3, Tbl2, Clns1a, Cep170, Prdm15, Ippk, Polr3k, Polr2d, Utp20, Eif4enif1, Nsun2, Lsm5,
Rpf1, Mphosph8, Thsd7a, Npat, Tiprl, Focad, Sf3b3, Hspa14, Usp10, Snrpe, Gid4, Zfp318, Cep192, ZNF248, Spring1, Spag9, Hsph1, Tro, Slbp, Sars1, Ado, Ints11, Top1, Ccdc88a, Oxsr1,
Med8, Dcps, Kansl2, Hnrnpl, Brd1, Tmem237, Pphln1, Rbm18, Txlng, Timcc, Klhdc10, Zfp62, Setd2, Gnl3, Srrt, Zbtb44, Pfn2, Mcmbp, Cnot1, Gtpbp10, Rad17, Rbm12b1, Rae1, Smarcad1, Sf3a3,
Pola2, Thoc5, Cyp51, Orc6, Ift81, Gpn3, Imp3, Sgce, Rab11fip4, Cnot2, Donson, Chchd4, Snrnp40, Aff4, Sos1, Ahctf1, Pfdn6, Nudt3, Fxr2, Usp33, Magohb, Eif3b, Slc7a6, Actr5, Fbxo16,
Ndn, Pitrm1, Dhx15, Gfra4, Dnttip2, Msantd1, Nup54, Tasor2, Nkap, Rsrc2, Myh10, Tsr2, Bdp1, Trmt10c, Pole2, Cdkn2d, Wdr33, Nup50, Nanp, Rabl6, Dkc1, Enoph1, Umps, Crkl, Isy1,
Birc6, Gpsm2, Rbm6, Otud4, Ddx42, Atl1, Mcm3ap, Hint1, Hdgf, Psat1, Rsbn1, Stip1, Ap1ar, Psip1, Nvl, Xpo5, Cenpo, Med13, Mmp16, Ncor1, Atxn7l3b, Fut9, Opa1, Cilk1, Odc1,
Prdx5, Eif1ax, Lhfpl3, Pop4, Creb1, Arid2, C2cd3, Mga, Paip2b, Naa15, Myg1, Fktn, Ptges3, Clcn3, Mapk6, Zdhhc17, Robo2, Epha7, Tma16, Ubn1, Wdr12, Anapc5, Slc4a10, Ipo7, Gpbp1,
Nrcam, Matcap2, Gmps, Ufd1, Reep1, Nubp1, Gpr45, Dcun1d4, Cpsf6, Cct4, Tnks2, Ola1, Nup37, Psmc6, Cdk2ap1, Afg3l2, Dnajc7, Map9, Mtf2, Zzz3, Smarca5, Nip7, Zfp354a, Mtfr1, Larp4b,
Cask, Ngdn, Gmcl1, ZNF605, Gcfc2, Usp15, Samd10, Mapre2, Ipmk, Ythdf2, Ap4e1, Klhl23, KIAA1614, Mbip, Nfyb, Blmh, Nudcd1, Hnrnpc, Gba2, Arhgap35, Ptma, Kin, Derpc, Katnbl1, Uba2,
Ccar1, Dip2b, Hmgb1, Casp2, Tada1, Ggps1, Rnf227, Gar1, Dynll1, Pwwp2a, Bms1, Supt16, Noc3l, Yod1, Nipsnap1, Fam168b, U2surp, Lsm3, Mbtps2, Riok1, Gata3, Cacybp, Cstf3, Orc2, Arpp19,
Ints8, Fbxo21, Cep135, Xpo4, Mapk8, Srsf7, Pard6g, Ncbp2, Ryk, Ddx25, Mbnl3, Rsl1d1, Poc5, Zfp422, Zfp280c, Gsdme, Nup85, Brwd3, Tmem186, Gins4, Casp8ap2, Ppig, Rad21, Sanbr, Ak2,
Znhit6, Zmynd11, Atm, Cry1, Lss, Pde3a, Tead1, Tmem231, Hyls1, Ube4b, Glyr1, Nalcn, Prpf3, Pop1, Cnot9, Ranbp3, Mis12, Eif2b1, Ddias, Hars1, Lin9, Rprd1b, Dcaf1, Papola, Vkorc1l1,
U2af1, Mrps30, Ttc21b, Tex10, Myef2, Mre11a, Gnb1, Recql, Golm2, Prpf4, Abl2, Rcc1, Rfx3, Tpr, Cfdp1, Nup205, Eif4a1, Dyrk1a, Strn4, Snrpf, Heatr6, Mrpl12, Med23, Mtmr4, Taf6l,
Pcna, Tcaf1, Nasp, Syncrip, Dhx30, Pygo2, Rprd1a, Kars1, Rif1, Larp7, Psmc2, St8sia3, Ltn1, Toe1, Sephs1, Tipin, Vbp1, Srsf12, Tulp4, Farsb, Zfp704, Pcf11, Klhl15, Naa35, Chrnb2,
Fastkd5, Mib1, Hnrnpab, H2az1, Epm2aip1, Usp34, Atf4, Ptrh2, Srpk1, Phtf2, Zc3h14, Tial1, Ilf2, Gabrb3, Nup107, Snrpd1, Supt20, Slc4a1ap, Nop2, Lmo3, Rev1, Miga1, Qrich1, St18, Mars2,
Stk35, Ttll7, Atr, Nfyc, Rdx, Rem2, Trp53rkb, Mrps5, Nol6, Guf1, Cdk8, Rrp7a, Dync2h1, Bzw1, Abce1, Dop1a, Pik3ca, Eef1e1, Inpp5f, Nr2c2, Twnk, Ddx39a, Gnl2, Nop16, Rbm27,
Uspl1, Pias2, Cpsf3, Utp18, Zranb2, Zfp770, Appbp2, Tuba1b, Ints7, Nom1, Eif4g1, Serpini1, Ube2k, Nkrf, Adgrg1, Sos2, Mzt1, Dbr1, Tsnax, Gcat, Snrnp35, Eif4e, Csnk2a2, Smad9, Eif5,
Dixdc1, Ppp4r3a, Cops7b, Kcnj3, Eif2s2, Scaf11, Ssrp1, Top2b, Smim45, Lig3, Nif3l1, Akap9, Sec61a2, Tub, Rcl1, Rundc3b, Prps1, Rnaseh2b, Ntn3, Aggf1, Spire1, Numa1, Slf1, Hoxc8, Arl5b,
Med19, Chd3, Ints13, Thg1l, Mrpl47, Bicd1, Trmt6, Etaa1, Mtx3, Nemf, Rabggtb, Appl1, Zbtb41, Rhobtb3, Abt1, Rufy3, Snrpa1, Elavl1, Zmym4, Zmynd19, Champ1, Gins1, Csnk1g3, Lsm12, Prpf31,
Gabpb1, Traf6, Pygo1, Chst10, Nup133, Tars3, Mrps6, Phf14, Cep70, Polr2b, Emc10, Pdcd11, Zbtb38, Glt1d1, Tut1, Ubfd1, Exosc7, Entpd6, Nf2, Klhl12, Cdkn1b, Nmd3, Nars1, Cbln2, Cep89,
Smc6, Alkbh8, Seh1l, Ubqln4, Hnrnpa1, Ppih, Taf11, Npm1, Ttc27, Pus7, Rnf214, B3galnt2, Macroh2a2, Arhgdig, Mest, Tnrc6a, Prmt7, Mbtd1, Agpat5, Surf6, Tsr1, Exosc10, Baz1b, Glrx3, Cd320,
Mybbp1a, Rdh11, Ddx46, Mettl6, Thrap3, Zbtb26, Taf1, Selenoi, Ppip5k2, Nup188, Ss18l1, Esf1, Fip1l1, Pim3, Mthfd2, Nudcd2, Naca, Cdc23, Prpf40a, Scg5, Fancm, Smc1a, BOD1L1, Ubxn7, Edrf1,
Rfc1, Ncs1, Gemin5, Pdcd2, Eif3l, Tsg101, Chd1, Dhx37, Skp2, Heatr1, Klhl11, Cbfa2t2, Eid2, Tra2a, Ranbp1, Ppil1, Rab33a, Alg10, Ddx20, Nol9, Psmd9, Clpp, Cdc40, Taf1b, Thap2,
Eprs1, Gemin2, Mrpl11, Lsm7, Arid4b, Timm9, Sumo2, Tsc1, Hmgxb4, Alg2, Tvp23a, Smyd2, Cdkl5, Hmces, Fkbp4, Rev3l, Tsen15, Calm2, Ptcd3, Lin54, Nutf2, Rnaseh2c, Nsmce4a, Lcorl, Csnk2a1,
Rcbtb1, Rnf145, Gsk3b, Nedd4, Cfap20, Tuba1a, Slc75a1, Mapk1, Utp15, Tubgcp2, Polh, Zkscan1, Rpgrip1l, Gnptab, Pogk, Ccnt1, Luc7l3, Pds5b, Nol8, Ehbp1, Dscam, Las1l, Grhl3, Stmn3, Tbpl1,
Pold3, Rragb, Sppl3, Elovl4, Tedc2, Zc3h12c, Skida1, Xab2, Marchf6, Ncapg2, Senp5, Noa1, Senp6, Ctps1, Mrps22, Zbtb11, Maneal, Ilf3, Mios, Gfral, Fam216a, Fsaf1, Josd1, Smad4, Dimt1,
Sacs, Zfp326, Nudt21, Fam241b, Sumo1, Mafg, Slc25a33, Zfp664, Ice1, Ppp3cb, Ints14, Bclaf1, Cdc37l1, Tinf2, Pwwp3b, Smg5, Vcf2, Fancb, Map4k4, Prdx2, Pnn, Pou2f1, Zfp639, Eif4g2, Atcay,
Ybey, Hypk, Gart, Brd8, Lbr, Selenoh, Ercc5, Rfxap, U2af2, Ttl, Fmnl2, Lsg1, Gria4, Ewsr1, Fubp1, Ccnj, Trim33, Ercc6l2, Slc7a1, Ninl, SIAH1, Sltm, Adam22, Rbm10, Spata9,
B3galt1, Tcf12, Abcf2, Anapc1, Jade1, Stxbp5, Gmfb, Lats1, Zwint, Nudt5, Cstf1, Ythdc2, Usp42, Cdv3, Ska2, Cbx1, Pafah1b1, Usp14, Ythdc1, Asns, Tet1, Prpf4b, Ak5, Fam169a, Srsf11,
Psrc1, Noct, Slc4a7, Rmp64, Prmt6, Ppia, Hmgcr, Styx, Faxc, Actr8, Afg2a, Hdgfl3, Dvl2, Ddx21, Arhgap19, Mthfd1l, Ecd, Desi1, Hcfc1, Cct6a, Txnl4a, Cmtm4, Naa16, Slc72a1, L3mbtl2,
Slc25a25, Dip2c, Ddx1, Mapk1ip1l, Ccnd1, Prdm4, Celf1, Tomm70a, Uggt2, Tubgcp3, Zw10, Exoc2, Pde12, Iqcb1, Cops3, ZNF251, Trp53bp1, Snrpg, Mblac2, Ercc8, Ibtk, Slf2, Txnrd1, Thoc7, Fam171b,
Aqr, Cep83, Lsm8, Pwp1, Xpot, Gkap1, Zfp638, Strap, Slc25a13, Polr2g, Itpa, Hmgn1, Kcnq5, Klhdc2, Rbm8a, Zmym2, Banf1, Ubr7, Dnm1l, Tsn, Kat7, Utp6, Bzw2, Tubb4a, Isoc1,
Sbno1, Pim2, Elovl6, Eml4, Prkar2a, Pdp2, Nfx1, Cenpq, Exosc8, Ift38, Cep76, Senp1, Kat5, Elp2, Leo1, Polr1a, Vezf1, Neurod1, Thumpd1, Nin, Zfp667, Snrpb2, Mrpl49, Zbtb40, Fdps,
Flywch1, Syndig1, Mmgt1, Mak16, Actl6a, Fiz1, Srsf1, Hsd17b7, Nob1, Pde7a, Uchl5, Braf, Zfp207, Atp6v0e2, Brd9, Fdft1, Gnl3l, Herc1, Ints10, Elp4, Atrip

Study: GSE151689
